# NG25_NCI-H2122

Organism: Homo sapiens
Source: Harmonizome dataset Tahoe Therapeutics Tahoe 100M Perturbation Atlas
Set type: drug perturbation
Association: gene-drug perturbation associations by differential expression of gene following drug perturbation
Measurement: gene expression by RNA-seq

NG25 perturbation in NCI-H2122 cell line (Tahoe Therapeutics)

Increased expression (100):
LMO7, IGF2, PDE4D, MT2A, HSP90B1, SAMD4A, NFAT5, NABP1, LIMCH1, MCL1, CD55, ATP2C2, ZSWIM6, ANO6, PKM, SERPINA1, GAPDH, FNDC3A, SLC25A37, BACE2, GBE1, ITGA2, TSC22D2, ASPH, SLC5A3,
ARIH1, CRIM1, NR3C1, PAG1, RPL37, AKAP13, RPS12, RPLP1, RPL38, CDCP1, INTS6, GDNF, FBXO11, MACF1, MBD5, EIF1, APLP2, RPLP0, SMAD3, IMMP2L, ALCAM, RPL11, ARB2A, SEMA3C, PPFIBP1,
RAB7A, HDLBP, IQGAP1, PCBP2, EFNA5, GSK3B, RPS14, HERC4, SERPINE1, CD46, RPS8, YTHDC1, FLNB, PDE10A, WWOX, CMIP, PABPC1, GRAMD1B, ERRFI1, CTBP2, ELOF1, KRT17, AKAP12, FN1, METTL15,
BHLHE40, NF1, CTNNA1, THSD4, WWTR1, BAIAP2L1, MAML3, ELL2, GFPT1, SH3KBP1, UTRN, CXCL8, TAOK3, FBF1, LAMC2, LOC112694756, CHD4, SMARCA5, TANC2, TBC1D22A, PCGF5, EGFR, SHOC2, TAS2R14, MRPL13

Decreased expression (100):
TXNRD1 MMAB QKI GRB10 INHBA TM9SF3 LSAMP FMNL2 CD44 EGR1 UBE2K PLAU ATOSA PLAUR ARHGEF12 MDM2 FDPS USP3 CHD1 HMGCS1 NDRG1 BRWD1 NEDD4L TRRAP PTBP3
NPC1 RAI14 SPAG9 GNAQ CHD9 NBAS ZCCHC7 ARHGAP21 UBR5 CSDE1 IGFBP3 MORF4L2 DENND4C EGLN3 TTC17 H3-3B COL6A3 SMURF2 JUN FOXP1 BDP1 RBPJ RIGI TNPO1 DST
MARCHF6 SMG1 AFF1 RICTOR KIF13B ADAMTS6 CLDN7 TAX1BP1 GPC6 MAP2K1 PIAS1 BMPR2 VIM TMEM41B RNF145 KDM3A TJP1 FMN1 COPS2 STRN3 GCLC RBM26 ZNF644 TRPM7 UAP1
HP1BP3 ARHGAP12 KDM5B PRKRIP1 EIF5B IFIT2 TRA2A GATAD2B RRBP1 COPA ESYT2 GPBP1L1 MYO10 CA12 DNAJC1 NRG1 STT3B VPS26A AKR1C1 SYNE2 PPP1R12B LUC7L3 SRSF11 FNBP1L HS2ST1
